Organism: Homo sapiens
Source: Harmonizome dataset LINCS L1000 CMAP Signatures of Differentially Expressed Genes for Small Molecules
Set type: small molecule perturbation
Association: gene-small molecule associations by differential expression of gene following small molecule perturbation
Measurement: gene expression by L1000 assay

Increased expression (90):
1060P11.3 ADM ARC ARG2 ASNS ATF3 ATF4 BAG3 BCL6 BTG1 CACYBP CCN1 CCNL1 CDKN1A CHI3L1 CHIC2 COL11A1 DDIT3 DDIT4 DEPP1 DNAJB1 DNAJB4 DUSP1 DUSP2 EGR1
EGR2 EGR3 FOS FOSB FOSL1 GADD45A GADD45B GATA2 GBP2 GEM GULP1 H2AC8 H2BC8 HCAR3 HERPUD1 HMGCS1 HMOX1 HSPA1A HSPA6 HSPB1 HSPD1 HSPH1 IER2 IER5 IGHM
IL1R2 IRS2 JUN JUNB KLF4 KLF6 KLK11 LDLR LST1 LY96 MAFB MAFF MAP1LC3B MCL1 ME1 MT1M NFIL3 NQO1 NR4A1 ODC1 PELI1 PHLDA2 PPP1R15A PTX3 RGCC
RGS16 RGS2 RGS4 SERPINE1 SERPINH1 SFTPA2 SGK1 SPINK1 TIPARP TRIB3 TTN TXNL4B TYMP XIST ZFP36

Decreased expression (56):
- C2CD2 (C2 calcium dependent domain containing 2)
- PROM1 (prominin 1)
- SLC39A8 (solute carrier family 39 member 8)
- HNRNPA0 (heterogeneous nuclear ribonucleoprotein A0)
- TBC1D16 (TBC1 domain family member 16)
- CA12 (carbonic anhydrase 12)
- RBP4 (retinol binding protein 4)
- ACTA2 (actin alpha 2, smooth muscle)
- CCNF (cyclin F)
- TNC (tenascin C)
- SRPX (sushi repeat containing protein X-linked)
- PNMA8A (PNMA family member 8A)
- MARCKSL1 (MARCKS like 1)
- STOM (stomatin)
- LBR (lamin B receptor)
- SEC23A (SEC23 homolog A, COPII component)
- FGFR3 (fibroblast growth factor receptor 3)
- KANK1 (KN motif and ankyrin repeat domains 1)
- UPK1B (uroplakin 1B)
- AHNAK2 (AHNAK nucleoprotein 2)
- KANK2 (KN motif and ankyrin repeat domains 2)
- CSK (C-terminal Src kinase)
- CDK1 (cyclin dependent kinase 1)
- TGFBR3 (transforming growth factor beta receptor 3)
- KPNA2 (karyopherin subunit alpha 2)
- DDX3Y (DEAD-box helicase 3 Y-linked)
- SEPTIN9 (septin 9)
- NFIB (nuclear factor I B)
- KIF2C (kinesin family member 2C)
- XYLT1 (xylosyltransferase 1)
- TOX3 (TOX high mobility group box family member 3)
- TOP2A (DNA topoisomerase II alpha)
- CALD1 (caldesmon 1)
- PTCH1 (patched 1)
- AGT (angiotensinogen)
- PIP4K2B (phosphatidylinositol-5-phosphate 4-kinase type 2 beta)
- UNC119B (unc-119 lipid binding chaperone B)
- TNS1 (tensin 1)
- NPY (neuropeptide Y)
- MLEC (malectin)
- SORL1 (sortilin related receptor 1)
- STX1A (syntaxin 1A)
- FAM171A1 (family with sequence similarity 171 member A1)
- PLAGL1 (PLAG1 like zinc finger 1)
- SFRP1 (secreted frizzled related protein 1)
- CXCL5 (C-X-C motif chemokine ligand 5)
- TRD (T cell receptor delta locus)
- IQGAP2 (IQ motif containing GTPase activating protein 2)
- LASP1 (LIM and SH3 protein 1)
- TARBP1 (tRNA guanosine 2 -O-methyltransferase TARBP1)
- CXCL1 (C-X-C motif chemokine ligand 1)
- CD24 (CD24 molecule)
- TUBB (tubulin beta class I)
- CEBPA (CCAAT enhancer binding protein alpha)
- ADH1B (alcohol dehydrogenase 1B (class I), beta polypeptide)
- FOLR1 (folate receptor alpha)

Gene list: BRD-K24156250_NCGC00182393-01_HEPG2_6.0_h_10.0_um
